Set: CPC006 A375 6H-narciclasine-10.0
Species: Homo sapiens
Database: Enrichr library LINCS L1000 Chem Pert
Set type: genes differentially expressed after treatment with a drug or compound
Resource: https://clue.io/

Up-regulated or higher (185):
FOXC2, HOXA1, AKR1B1, FGF5, FAM174C, DR1, HTATSF1, CREB1, FZD3, FBL, VWA7, PRKAG2, DGCR11, ICOS, NARS2, CHAF1A, BCLAF1, HYMAI, KDM4A, MYOZ2, H2BC4, HIC2, PTPRF, TAF1A, RASL12,
BAG4, C1QA, CDC14B, AASS, APOE, ARHGAP28, CCND2, KIF5C, GALNS, C2orf42, UTP14A, EIF4EBP2, IGHM, DKK3, CACNG4, DHRS7, GYPA, OGFOD3, PWP1, EHD2, HOMER2, JPT2, ESR1, COPZ2, KCNK1,
AMDHD2, LEPR, NOS3, EZH2, ANGPTL2, SNRPD1, FOXA2, LAP3, FAM149B1, ENPP1, EIF1AX, ARHGAP33, ATXN10, BAP1, RAD50, APOC1, RHOV, PNP, HCFC2, CARMIL1, TM4SF1, LINC00597, CDK11A, SPEN, HNF4G,
CLDN7, NALF1, NABP1, CENPF, DSTN, TBC1D1, RAD9A, AKR7A2, ELAC2, EPS8L1, EGFR, EI24, ZNF586, CSNK2A1, CD6, ELF5, CDKN2D, CYLD, DNAAF2, AQP1, ARID5B, GLP2R, DPM2, C11orf71, ANKRD10,
ACTN1, CALM3, HLA-DRA, CA14, P4HA2, ABCA5, CFH, SZRD1, DGKA, UBE2C, CSTF2T, BATF, HLF, CHD8, DYSF, CAPN10, DSG2, CCDC59, GK2, RBM10, SMYD3, GIN1, DUSP5, RASSF8, ARHGEF3,
PAGR1, GPR107, AOC4P, AOC1, ITGB1, BCL7C, FRY, SYK, CKB, FAM13B, GUCA1A, CCL25, F8, ATP11A, HIGD2A, ODR4, PCM1, GZMA, MPIG6B, ADAMTS7, CETN1, GABRB2, ECH1, REG1CP, CHMP4A,
CTBP1, ALDH7A1, NOTCH1, TCF3, TAF4, HEMK1, HSPB1, CD44, UBQLN2, PRCP, ADGRL4, AK2, GTSE1, BAIAP2, RNF167, AP2S1, CACNG5, CEP104, SOX2, LRPAP1, DYRK2, TOR1AIP1, BIRC5, ANXA4, BCL9,
C1orf116, FTSJ3, GCFC2, INKA2, ADCYAP1, GAPDH, RAB3GAP2, THEMIS2, CDC40, ABRAXAS2

Down-regulated or lower (123):
- AGGF1 (angiogenic factor with G-patch and FHA domains 1)
- DNAJC12 (DnaJ heat shock protein family (Hsp40) member C12)
- IL6 (interleukin 6)
- PRB1 (proline rich protein BstNI subfamily 1)
- CNTNAP1 (contactin associated protein 1)
- COPB2 (coat protein complex I subunit beta 2)
- CASP3 (caspase 3)
- DNM2 (dynamin 2)
- DHRS2 (dehydrogenase/reductase 2)
- ATF7IP2 (activating transcription factor 7 interacting protein 2)
- TNFAIP8 (TNF alpha induced protein 8)
- NAV2 (neuron navigator 2)
- H2BC8 (H2B clustered histone 8)
- ANXA9 (annexin A9)
- H2AZ2 (H2A.Z variant histone 2)
- ALDOA (aldolase, fructose-bisphosphate A)
- DKC1 (dyskerin pseudouridine synthase 1)
- DFFB (DNA fragmentation factor subunit beta)
- SPINK2 (serine peptidase inhibitor Kazal type 2)
- ATP5MG (ATP synthase membrane subunit g)
- KPLCE (KPRP N-terminal and LCE C-terminal like protein)
- HRH4 (histamine receptor H4)
- EP300 (EP300 lysine acetyltransferase)
- PRSS23 (serine protease 23)
- GMFB (glia maturation factor beta)
- ERG28 (ergosterol biosynthesis 28 homolog)
- HNRNPL (heterogeneous nuclear ribonucleoprotein L)
- VCAN (versican)
- ACTL7A (actin like 7A)
- IGF2R (insulin like growth factor 2 receptor)
- CHKA (choline kinase alpha)
- CASK (calcium/calmodulin dependent serine protein kinase)
- PUM2 (pumilio RNA binding family member 2)
- EPHB1 (EPH receptor B1)
- DMAC2L (distal membrane arm assembly component 2 like)
- HLA-DRB6 (major histocompatibility complex, class II, DR beta 6 (pseudogene))
- CYP2W1 (cytochrome P450 family 2 subfamily W member 1)
- ALDH6A1 (aldehyde dehydrogenase 6 family member A1)
- CEP135 (centrosomal protein 135)
- DNAJC7 (DnaJ heat shock protein family (Hsp40) member C7)
- CRY2 (cryptochrome circadian regulator 2)
- ALDH9A1 (aldehyde dehydrogenase 9 family member A1)
- ACSL5 (acyl-CoA synthetase long chain family member 5)
- EPOR (erythropoietin receptor)
- CUL9 (cullin 9)
- NTRK2 (neurotrophic receptor tyrosine kinase 2)
- DIAPH1 (diaphanous related formin 1)
- RNF34 (ring finger protein 34)
- SNHG20 (small nucleolar RNA host gene 20)
- ARL3 (ARF like GTPase 3)
- RRP8 (ribosomal RNA processing 8)
- INVS (inversin)
- CYBB (cytochrome b-245 beta chain)
- FAM222B (family with sequence similarity 222 member B)
- CNOT4 (CCR4-NOT transcription complex subunit 4)
- TIMM22 (translocase of inner mitochondrial membrane 22)
- CYP2C9 (cytochrome P450 family 2 subfamily C member 9)
- PTK2 (protein tyrosine kinase 2)
- CALR (calreticulin)
- ATF7IP (activating transcription factor 7 interacting protein)
- LIG1 (DNA ligase 1)
- LINC01565 (long independently transcribed non-coding RNA 1565)
- ARSL (arylsulfatase L)
- PLEKHM1 (pleckstrin homology and RUN domain containing M1)
- ANKRD46 (ankyrin repeat domain 46)
- DOC2B (double C2 domain beta)
- APOA1 (apolipoprotein A1)
- CHD3 (chromodomain helicase DNA binding protein 3)
- ACTR5 (actin related protein 5)
- STAT5B (signal transducer and activator of transcription 5B)
- JUN (Jun proto-oncogene, AP-1 transcription factor subunit)
- CRISP3 (cysteine rich secretory protein 3)
- RPAP1 (RNA polymerase II associated protein 1)
- CD55 (CD55 molecule (Cromer blood group))
- CRYBB1 (crystallin beta B1)
- RETREG2 (reticulophagy regulator family member 2)
- CREB1 (cAMP responsive element binding protein 1)
- RFX5 (regulatory factor X5)
- COL8A1 (collagen type VIII alpha 1 chain)
- GZMK (granzyme K)
- GFI1B (growth factor independent 1B transcriptional repressor)
- RPL39L (ribosomal protein L39 like)
- CDHR1 (cadherin related family member 1)
- ATRN (attractin)
- ARHGAP25 (Rho GTPase activating protein 25)
- EPHA4 (EPH receptor A4)
- B3GALT1 (beta-1,3-galactosyltransferase 1)
- HAP1 (huntingtin associated protein 1)
- CEBPB (CCAAT enhancer binding protein beta)
- ATP6V0A2 (ATPase H+ transporting V0 subunit a2)
- TMEM258 (transmembrane protein 258)
- PPP2R5D (protein phosphatase 2 regulatory subunit B'delta)
- CROCC (ciliary rootlet coiled-coil, rootletin)
- CTNNA1 (catenin alpha 1)
- CLTCL1 (clathrin heavy chain like 1)
- BRD3OS (BRD3 opposite strand)
- ZSCAN2 (zinc finger and SCAN domain containing 2)
- FH (fumarate hydratase)
- ZSCAN18 (zinc finger and SCAN domain containing 18)
- CYP1A1 (cytochrome P450 family 1 subfamily A member 1)
- CRK (CRK proto-oncogene, adaptor protein)
- PRR5 (proline rich 5)
- GTF3A (general transcription factor IIIA)
- CLEC1B (C-type lectin domain family 1 member B)
- CASKIN2 (CASK interacting protein 2)
- NGRN (neugrin, neurite outgrowth associated)
- AP3S2 (adaptor related protein complex 3 subunit sigma 2)
- OR10J1 (olfactory receptor family 10 subfamily J member 1)
- GNG11 (G protein subunit gamma 11)
- EBP (EBP cholestenol delta-isomerase)
- IL17RC (interleukin 17 receptor C)
- OGT (O-linked N-acetylglucosamine (GlcNAc) transferase)
- MECP2 (methyl-CpG binding protein 2)
- CEP97 (centrosomal protein 97)
- GABRR2 (gamma-aminobutyric acid type A receptor subunit rho2)
- CSF2RA (colony stimulating factor 2 receptor subunit alpha)
- PTBP2 (polypyrimidine tract binding protein 2)
- CD209 (CD209 molecule)
- GRID2 (glutamate ionotropic receptor delta type subunit 2)
- EGFR (epidermal growth factor receptor)
- BHLHE40 (basic helix-loop-helix family member e40)
- ADO (2-aminoethanethiol dioxygenase)
- FAM174B (family with sequence similarity 174 member B)
